GYG2
Homo sapiens, CM4AI KOLF21J CRISPRi Gene Perturbation Atlas, Harmonizome

Up-regulated genes (223):
LY86, IL21R, H4C14, HBG2, CEACAM6, MAPK15, LAS1L, KLRK1, ZNF415, RNF183, HGD, GPR55, C2orf66, P2RY2, HADH, OR13G1, LAMTOR1, TLR3, FAM153A, AXIN1, CNR2, SNX3, FAM187B, CMPK2, NISCH,
GJA4, BLNK, LRRC37A3, CYP27C1, GMFG, ATP13A4, POM121L2, RAB44, NOAZFP, GLCE, PABPC1L2A, RRAD, CFAP90, SCG2, ACKR2, ERFE, WFDC3, RNF113B, BSDC1, TAF1L, CHRFAM7A, CPB2, SIRPG, CCDC195, FXR1,
PYHIN1, CLASP2, RHAG, LGSN, CAMKK1, CAMLG, PRDM6, AMER3, ACTL10, ZDHHC11, P2RY4, TH, CEACAM8, RGS7, KCNV1, KCNN4, TM4SF20, CDKN2B, XK, PNLIPRP2, MB, OR2B6, PTH1R, NAA20, TPTE,
TMPRSS12, MAP2K7, UMOD, C11orf87, C3orf80, TMEM215, HHATL, RNASEL, PHKA1, ZAP70, BBS5, GOT1L1, LCT, ARRB1, NUP93, HHEX, FABP1, RNASE2, CABP4, BPGM, CD226, SLC9A2, LMAN1L, SCN2B, SOSTDC1,
MYBPC1, FGF16, ACOD1, SDHAF3, MAMDC4, CLK4, OR3A1, LSMEM1, GPR20, TMEM52B, OXT, C2CD4B, VWA7, HMGB1, TMEM176B, GPR83, GALR3, LORICRIN, ADGRL4, CDCP2, PCK1, RTN4, EBF2, MDC1, TMEM158,
SAMD5, TRIM66, FAM167A, GALR2, MAGEA12, GOLGA6B, PDF, CCDC160, LIMCH1, VAV1, TNFSF15, CHRDL2, NACC1, DEFB135, LVRN, DNAH8, FAM43B, SOD1, UPB1, CLEC5A, KLF15, APOA1, SLC2A12, PHF11, SCN10A,
CDC20B, CPB1, XRCC1, UNC45B, ELFN2, API5, PCDH8, NRDE2, SPRN, ODC1, ACOT1, SASH3, ACSM1, OR10G3, SLC38A10, NUTM2A, MYL3, TEX29, SRSF7, EBF3, ASH2L, CATSPERT, IFITM2, PTGER4, RSPH10B2,
SPG21, MS4A3, CSAG1, FGF18, HIGD2B, FBXO42, ITPKA, MMP1, USP50, ANGEL2, TMEM230, EIF2S1, CYB561, DAPL1, HHLA2, EVI2A, TRIM50, MYPN, PPP1R14D, MILR1, WFDC13, EYA2, HBZ, FCMR, ADCY4,
ISL1, KASH5, KRT222, KLF16, DLK2, FITM1, TBPL2, SYCP1, ASMT, TEX19, TNNI2, SPANXC, LHX5, PAX6, CA13, PSORS1C1, GRIN2C, ANKRD33, TAC1, HIC1, MARCHF11, KLHL5, LBHD2
